PAPSS2
Homo sapiens, Harmonizome dataset CM4AI KOLF21J CRISPRi Gene Perturbation Atlas

3'-phosphoadenosine 5'-phosphosulfate synthase 2. Sulfation is a common modification of endogenous (lipids, proteins, and carbohydrates) and exogenous (xenobiotics and drugs) compounds. In mammals, the sulfate source is 3'-phosphoadenosine 5'-phosphosulfate (PAPS), created from ATP and inorganic sulfate. Two different tissue isoforms encoded by different genes synthesize PAPS. This gene encodes one of the two PAPS synthetases. Defects in this gene cause the Pakistani type of spondyloepimetaphyseal dysplasia. Two alternatively spliced transcript variants that encode different isoforms have been described for this gene. [provided by RefSeq, Jul 2008] (NCBI Entrez Gene Database, 9060)

Set type: gene perturbation
Association: gene-gene perturbation associations by differential expression of gene A following perturbation of gene B
Measurement: gene expression by RNA-seq

Increased expression (249):
TMEM121B, CDH10, SOSTDC1, FAM3B, GGTA1, TAMM41, RBM24, BHLHE40, RBM46, NLRP7, LTC4S, ZBTB47, ITIH2, CCDC178, OVCH1, THSD1, MLF2, KASH5, OR2F1, ZNF230, SLC67A1, TMEM259, MUSK, OR10A2, CCDC63,
CDKN2B, AQR, DRICH1, SOX1, TNFRSF13B, FGF22, FAM167A, PCDHB1, DGAT2L6, C11orf52, OR2B6, GRXCR2, TNFSF15, MRPL53, OPRL1, FBXW9, CIITA, TTLL8, TTLL2, RASSF6, PCGF2, CCDC38, SPDYE11, LRRIQ4, CORO6,
AVP, CD69, SMIM5, ETNK2, KCNRG, C11orf86, SLC39A5, FAM221B, CA4, CA9, USP50, C9orf152, TMEM71, SPX, CIMIP2B, ACP3, EFL1, IRAG2, HAO2, FOXN4, SLC2A2, MUSTN1, GRID2, CSGALNACT1, PROC,
VSIR, ODAD1, LOC107986837, SMIM47, STRIT1, CPNE8-AS1, MTNAP1, LOC124902694, H3C13, H4C12, ACP7, MUCL3, UBE2L5, RASD1, TSPAN1, SPATC1, CATSPER4, FAM78A, CLDN9, C1orf87, TFPT, MCEMP1, P2RY2, COL19A1, XPNPEP2,
CCDC116, MSX1, TVP23C, SUMO2, HTR3E, PARVG, GDF9, IL1RN, C7orf57, C6orf118, CREB3L4, KCNT1, ESR1, HSPB6, CD6, FAM181B, DNAJC28, LRRC43, CCL27, BRDT, MRLN, NLRC4, USP35, RBFOX1, ITGA10,
MAMDC4, VAX2, TF, ARL11, MAGEB17, SULT2B1, KPNA7, SDS, CPA2, KRT17, PRH2, CRHBP, HLA-DOB, BTNL2, THBD, CDH15, APOC2, PSKH2, RSPH10B, DRD4, URAD, AGXT2, PCDH12, P2RX2, SULT2A1,
ARR3, MPLKIP, ZEB1, EMX2, BPIFB3, FBXO43, KRAS, LRRK2, SIAH3, ISL1, TNFSF9, FXYD2, MEIS1, DLGAP1, PLA2G2C, APOA1, GPD1, C5orf46, RIPK2, ASCL2, CCR10, TMEM184A, NOXRED1, OR52N2, SLC22A4,
CHRNA10, EVI2A, CD33, SLC10A6, TECTA, BTBD19, PPP1R27, RAB7B, ABLIM3, A1CF, AGBL4, THEM6, CTRB1, CLCNKB, OR4D1, GPR61, PRAM1, AMFR, DNAJC22, FLRT3, OPN1SW, OR52I2, OR13G1, DNAJB7, ALG11,
TMEM254, IGSF3, SORBS2, RAD54B, CDC5L, ING2, C1QL1, CD302, S100A16, M1AP, ECSCR, ERRFI1, EVI5, STK33, SELENOT, LRRTM2, FEN1, FAU, CXXC5, TMEM141, TMEM47, TENM1, TSPAN18, TOMM6, CIZ1,
PLEKHB1, INPP5B, TIMP4, AHNAK, FOXL2, TMEM11, FBXO28, EIF4G3, FGF19, SMARCB1, DYRK1A, ZNF836, BCL7A, MYRIP, ATP5F1D, MAP3K7, NOTCH2NLA, CNFN, AUTS2, ZNF33A, RPGRIP1L, BLTP2, FAM234B, DAPK1

Decreased expression (134):
PEX39 LZTS3 SPDYE16 MCOLN3 INMT NRN1L WDR72 CADM3 MAP1A VEGFC TNIP1 NCAN PRKCA RUNX2 RNFT1 TNFRSF25 PEX11B MED8 EBF1 SPATA1 FAM228B UNKL FZD8 C9orf153 ABCG4
SYNDIG1L TCIRG1 FGF4 GRM2 PAPSS2 DNAH6 SYTL3 KCNH1 MTERF2 GPR27 DEFB131B MARCHF10 BUB1B-PAK6 SDCBP2 ASB2 TAF10 MCMDC2 MPPED1 GLI3 GLIPR1L1 FAS PRKCD RIT2 NECAB2 PLCG1
TEF ASPA ITPRID1 CHAD CLPSL1 HLA-DMB LYG1 HSD17B8 BCL2L10 AHRR ADCY10 PHGDH TUBA1B ADAM8 POLR3D ARL13B KCNF1 RSPH9 TEKT2 MFSD6L EIF4E1B FIGNL2 TMBIM4 NPM2 PLA2G7
UBE2D3 ZNF665 GTF2H4 ABHD8 KLHL26 TSEN15 PREX2 LRP4 ADAMTS14 SPSB1 SEPSECS ZNF224 TINF2 GALNT7 SPACA6 TRMT44 PNPLA7 GIGYF1 GCC1 LIN7B FAM174A HMCN2 NPDC1 CXCL3 ZNF181
CFAP46 RNF212B ACTR8 ZDHHC24 SGPL1 SPICP3 BCLAF3 SNAP47 POLD3 GALM ST6GAL1 GALNS UBTD2 IRAK1 NOP16 UBE2T ZPR1 ZNF613 MTARC2 PMAIP1 GJA1 SLC9B1 EVPL ARHGAP24 FSCN3
GEM CBX4 TRIM3 CD200R1 FBN2 KCTD5 EFCAB7 KLHDC3 TGFBRAP1
